Organism: Homo sapiens
Source: Enrichr library LINCS L1000 Chem Pert
Set type: genes differentially expressed after treatment with a drug or compound
Resource: https://clue.io/

Up-regulated or higher (82):
MAIP1, HSPH1, IGHM, PLXDC1, ERLIN1, DTL, CAPZA2, CASKIN2, PAN2, PCDH7, POLG2, ALDH18A1, GRID2, RPL18, AMZ2, NPEPL1, DNAI2, RGS5, NREP, RREB1, CNTN1, RPA1, RITA1, SLC38A7, CHMP1B,
BSPRY, MELK, ALDOB, PTK2B, DICER1, NOTCH1, ERG, CACYBP, HSP90B1, NR0B1, SERPINB13, PHGDH, SMC1A, SNCA, ARHGEF6, CALM3, GAPDH, LOXL1, SOX11, COL1A1, EDA, CDHR1, ADH5, C11ORF48, ASRGL1,
REEP4, DDX52, BTF3P11, ZNF816, C5, CDH3, CCL25, CYP2W1, ZNF586, FOXC2, TAF4, AMT, WASHC3, PODXL, PLCE1, CAPN10, ATP6V1E1, RFPL2, CTF1, APOE, EPOR, CPD, RFX1, TRIM13, HOMER2,
ADCY2, LAP3, PAX8, DBH, ARID1A, PRX, NR0B2

Down-regulated or lower (50):
- ACSBG1 (acyl-CoA synthetase bubblegum family member 1)
- ADGRL4 (adhesion G protein-coupled receptor L4)
- ADK (adenosine kinase)
- AKR1A1 (aldo-keto reductase family 1 member A1)
- ALDOA (aldolase, fructose-bisphosphate A)
- ALPL (alkaline phosphatase, biomineralization associated)
- AMDHD2 (amidohydrolase domain containing 2)
- ARHGEF17 (Rho guanine nucleotide exchange factor 17)
- ARID5B (AT-rich interaction domain 5B)
- ARL6IP4 (ARF like GTPase 6 interacting protein 4)
- ATF1 (activating transcription factor 1)
- ATXN10 (ataxin 10)
- B4GALT7 (beta-1,4-galactosyltransferase 7)
- BBS10 (Bardet-Biedl syndrome 10)
- BHLHE40 (basic helix-loop-helix family member e40)
- BLOC1S1 (biogenesis of lysosomal organelles complex 1 subunit 1)
- BMP3 (bone morphogenetic protein 3)
- CACNB1 (calcium voltage-gated channel auxiliary subunit beta 1)
- CARD10 (caspase recruitment domain family member 10)
- CASP10 (caspase 10)
- CCDC33 (coiled-coil domain containing 33)
- CDKN2D (cyclin dependent kinase inhibitor 2D)
- CELF2 (CUGBP Elav-like family member 2)
- CHN2 (chimerin 2)
- CLEC1B (C-type lectin domain family 1 member B)
- COPB2 (coat protein complex I subunit beta 2)
- COPS7B (COP9 signalosome subunit 7B)
- CSGALNACT2 (chondroitin sulfate N-acetylgalactosaminyltransferase 2)
- CTSS (cathepsin S)
- CTTN (cortactin)
- DDX3X (DEAD-box helicase 3 X-linked)
- DLEC1 (DLEC1 cilia and flagella associated protein)
- HDAC6 (histone deacetylase 6)
- HESX1 (HESX homeobox 1)
- HMGN2 (high mobility group nucleosomal binding domain 2)
- HNRNPH3 (heterogeneous nuclear ribonucleoprotein H3)
- MAPKAPK2 (MAPK activated protein kinase 2)
- MFSD1 (major facilitator superfamily domain containing 1)
- MPP3 (MAGUK p55 scaffold protein 3)
- NPRL2 (NPR2 like, GATOR1 complex subunit)
- NRCAM (neuronal cell adhesion molecule)
- NRF1 (nuclear respiratory factor 1)
- NUS1P3 (NUS1 pseudogene 3)
- PTPRA (protein tyrosine phosphatase receptor type A)
- RECK (reversion inducing cysteine rich protein with kazal motifs)
- SH3BP5 (SH3 domain binding protein 5)
- SPAG7 (sperm associated antigen 7)
- TPI1 (triosephosphate isomerase 1)
- ZNF783 (zinc finger protein 783)
- ZNF862 (zinc finger protein 862)

Gene list: CPC019 PC3 6H-BRD-K50234570-10.0
